Silenced gene: MAP1LC3B2
Species: Homo sapiens
Database: CM4AI KOLF21J CRISPRi Gene Perturbation Atlas, Harmonizome

Up-regulated genes (275):
CLDN18, ASCL2, HPR, YIPF7, UBE2V2, MS4A13, EEF1AKMT4, OPRL1, PSMA8, DQX1, NUPR1, SPSB2, ISYNA1, SIGLEC11, ICAM4, DUSP29, TBC1D3L, HS3ST1, ODAPH, IWS1, AKR7L, PCDHGB4, CYTH4, H2AC1, MS4A15,
CCL28, IL7R, GOLGA8N, NPY2R, LYL1, PRELP, SPINK6, APOOL, ZNF98, BNIP3, B3GNT8, NPIPB7, HTR6, FETUB, JAKMIP2, HHIP, TSSC4, CST11, UNC45B, MAGEA4, TRIM11, DUSP8, EGFL6, TSPAN1, TTYH1,
C6, MZT1, PTPN7, CRYBB3, ZFYVE21, OR52E4, UGT2A1, SLC7A4, AKT2, PCP4L1, CFAP119, SAMD1, HEATR5B, PCDHA8, MAP1LC3C, NIPAL1, NID1, CCDC187, MRLN, MYOT, FIBIN, CEACAM21, TMPRSS7, MINAR2, NPAP1,
CBY3, ZNF318, LMNTD2, DBH, LBX2, SCN2B, MYEOV, PMP2, FOXA2, NOX3, MYOCOS, CT55, FAM43B, HLA-DMB, SAMD8, KRT17, NR2F1, KCNK7, CELF1, TRIM67, GPAT3, CARD18, EIF2S3B, ASGR2, PJA1,
FCGR2A, C4orf17, DNAI2, FAM221B, C2orf80, ADAD2, FLI1, DDO, SLC25A45, ANXA13, KRTAP1-3, FOXR1, ILDR2, SAP25, HS3ST6, PRSS51, GABRG1, HTR4, INHA, POU2AF1, TRAM1L1, CLXN, IZUMO3, FAM3D, POMC,
GMNC, CER1, LDHA, PHOSPHO1, PIRT, LILRB5, FBRS, DENND1B, CREB3L2, TEKT3, SYNGR4, SYT9, C2CD4B, TRPA1, FAM193A, METTL25, POPDC2, RAG1, CXCR6, KIAA2012, SLC22A24, CLIC5, SHOX2, MGAM2, MEOX1,
KIAA1191, GATA1, KIF12, PNOC, CTSO, DEPDC4, LBP, ABCC11, OR7D4, ANKRD55, CAP2, GNPTAB, KCNE2, ADCY4, NELFE, UCK2, EQTN, OOSP1, LRCOL1, GTF2F1, IRX1, EMP1, PEAK3, SLC7A9, HLX,
GNA15, IP6K3, LIMS3, AKR7A3, RAC2, IK, PDF, VPS50, P2RX7, THRSP, NDST4, NTRK2, OR52H1, KCNE4, RGSL1, CD164L2, KCNA2, GSTT2B, P2RX6, TEX12, FZD1, TSNAXIP1, HLA-C, CXCR5, PATE2,
QRFP, GLRX3, GOLGA6L4, CTDSPL, SPMIP8, LIPH, NXPE1, NPIPB9, TEX26, TULP2, CARD9, PTPN20, DDIT4L, HUS1B, C13orf46, CTXND1, ISL1, CABP7, CRABP1, MGAT4D, TMPRSS11F, POLR1D, DAO, C2orf66, RGS11,
HBA1, DMP1, WFDC13, TPTE, IL6, PDE6A, MEFV, CTXND2, CXCR4, NPIPB8, CDH17, BDP1, EXOC3L1, PGR, BPIFA2, MYMK, DSPP, PRDM13, PDILT, MROH5, ANAPC2, PRDM12, CCDC197, KLK7, EXOSC9,
LMNTD1, RP1, H2AC14, MEPE, TAT, GJA4, MEIS1, SLC22A7, CYP4F12, LRRTM4, OLFML3, CCDC122, CLRN1, CCDC17, NHLRC4, SLC22A25, ZFP36, COL6A5, CCDC83, PCDHB3, TMPPE, APOD, RAB42, RIIAD1, DZIP3
